Organism: Homo sapiens
Source: Harmonizome dataset LINCS L1000 CMAP Signatures of Differentially Expressed Genes for Small Molecules
Set type: small molecule perturbation
Association: gene-small molecule associations by differential expression of gene following small molecule perturbation
Measurement: gene expression by L1000 assay

Increased expression (83):
- 1060P11.3
- A2M (alpha-2-macroglobulin)
- AAMDC (adipogenesis associated Mth938 domain containing)
- ABCG1 (ATP binding cassette subfamily G member 1)
- ADA (adenosine deaminase)
- ADH1B (alcohol dehydrogenase 1B (class I), beta polypeptide)
- AIF1 (allograft inflammatory factor 1)
- ALOX5 (arachidonate 5-lipoxygenase)
- ASPN (asporin)
- C7 (complement C7)
- CD3D (CD3 delta subunit of T-cell receptor complex)
- CD48 (CD48 molecule)
- CDKN1C (cyclin dependent kinase inhibitor 1C)
- CFD (complement factor D)
- CFH (complement factor H)
- CFI (complement factor I)
- CKB (creatine kinase B)
- CLU (clusterin)
- COL1A2 (collagen type I alpha 2 chain)
- COL3A1 (collagen type III alpha 1 chain)
- COL4A5 (collagen type IV alpha 5 chain)
- CSF1R (colony stimulating factor 1 receptor)
- CYP2J2 (cytochrome P450 family 2 subfamily J member 2)
- DAB2 (DAB adaptor protein 2)
- DHRS2 (dehydrogenase/reductase 2)
- ECM2 (extracellular matrix protein 2)
- EGR1 (early growth response 1)
- ENPP2 (ectonucleotide pyrophosphatase/phosphodiesterase 2)
- ERBB4 (erb-b2 receptor tyrosine kinase 4)
- FAM107A (family with sequence similarity 107 member A)
- FOXF1 (forkhead box F1)
- FRY (FRY microtubule binding protein)
- GADD45B (growth arrest and DNA damage inducible beta)
- GPM6A (glycoprotein M6A)
- HCAR3 (hydroxycarboxylic acid receptor 3)
- HLA-DQA1 (major histocompatibility complex, class II, DQ alpha 1)
- HMGN5 (high mobility group nucleosome binding domain 5)
- ID4 (inhibitor of DNA binding 4)
- IGFBP2 (insulin like growth factor binding protein 2)
- IGFBP3 (insulin like growth factor binding protein 3)
- IL2RG (interleukin 2 receptor subunit gamma)
- ITGAV (integrin subunit alpha V)
- ITM2A (integral membrane protein 2A)
- JAM3 (junctional adhesion molecule 3)
- LDB2 (LIM domain binding 2)
- MDFIC (MyoD family inhibitor domain containing)
- ME1 (malic enzyme 1)
- MEF2C (myocyte enhancer factor 2C)
- MT1F (metallothionein 1F)
- MT1M (metallothionein 1M)
- MXRA5 (matrix remodeling associated 5)
- MXRA7 (matrix remodeling associated 7)
- NEFL (neurofilament light chain)
- NTS (neurotensin)
- PDGFRA (platelet derived growth factor receptor alpha)
- PLVAP (plasmalemma vesicle associated protein)
- PPBP (pro-platelet basic protein)
- PRKAR2B (protein kinase cAMP-dependent type II regulatory subunit beta)
- PRKCQ (protein kinase C theta)
- RGS5 (regulator of G protein signaling 5)
- SCGB1A1 (secretoglobin family 1A member 1)
- SDC2 (syndecan 2)
- SELENOW (selenoprotein W)
- SEPTIN6 (septin 6)
- SERPINA5 (serpin family A member 5)
- SERPING1 (serpin family G member 1)
- SNAP25 (synaptosome associated protein 25)
- SPARCL1 (SPARC like 1)
- SPON1 (spondin 1)
- SSBP2 (single stranded DNA binding protein 2)
- STAB1 (stabilin 1)
- STC1 (stanniocalcin 1)
- TCF4 (transcription factor 4)
- TGFB1 (transforming growth factor beta 1)
- TGFBR3 (transforming growth factor beta receptor 3)
- TMSB15A (thymosin beta 15A)
- TSPAN13 (tetraspanin 13)
- TSPAN7 (tetraspanin 7)
- TUSC3 (tumor suppressor candidate 3)
- TYROBP (transmembrane immune signaling adaptor TYROBP)
- WFDC1 (WAP four-disulfide core domain 1)
- XIST (X inactive specific transcript)
- ZNF423 (zinc finger protein 423)

Decreased expression (82):
RNPS1, TXLNA, PPP3CA, ITGA6, DUSP6, AKR1B10, USP22, KEAP1, RRM2, EIF4E, PCNA, DNAJB1, SPRY2, CLTA, CEBPB, AP2B1, CDKN1A, TRAM2, KLK6, DNMBP, IGKV1-5, BUB3, CST1, CCNA2, EREG,
NET1, AHNAK, KLF5, NOTCH2, PUF60, S100A12, CEACAM5, LBR, PHLDA1, LASP1, ARID4B, KRT16, ITGB1BP1, TCN1, FZD7, SLC43A3, PDE4B, NUP62, CXCL14, VCAN, PTP4A1, CEACAM6, MACF1, FOSL1, EIF6,
KRT14, GCH1, TIPARP, SLC16A3, SPINK1, TSPYL5, CYP1B1, MAP4K4, NFKBIA, SOX9, PLAU, CDC25B, TRIM29, UGCG, H1-0, AURKA, IRS2, ARF6, BIRC2, AREG, CDC20, MELK, BAG3, PTX3, MCM3,
PLK2, S100A7, TIMM9, TUBA4A, DPEP1, DKK1, CDC42EP3

Gene set: BRD-K87909389_alvocidib_MDAMB231_24_h_1.11_um
